Organism: Homo sapiens
Source: Harmonizome dataset DeepCoverMOA Drug Mechanisms of Action
Set type: drug perturbation
Association: gene-small molecule associations by differential expression of gene following small molecule perturbation
Measurement: protein expression by mass spectrometry

High expression (100):
- VAV1 (vav guanine nucleotide exchange factor 1)
- GGACT (gamma-glutamylamine cyclotransferase)
- MARCHF7 (membrane associated ring-CH-type finger 7)
- FBXL17 (F-box and leucine rich repeat protein 17)
- H2AC18 (H2A clustered histone 18)
- KMT2B (lysine methyltransferase 2B)
- TTLL4 (tubulin tyrosine ligase like 4)
- SYNE3 (spectrin repeat containing nuclear envelope family member 3)
- AURKAIP1 (aurora kinase A interacting protein 1)
- TEN1 (TEN1 subunit of CST complex)
- CCDC85B (coiled-coil domain containing 85B)
- ZNF180 (zinc finger protein 180)
- SYTL3 (synaptotagmin like 3)
- SASH1 (SAM and SH3 domain containing 1)
- INPP5E (inositol polyphosphate-5-phosphatase E)
- FAM8A1 (family with sequence similarity 8 member A1)
- DERPC (DERPC proline and glycine rich nuclear protein)
- ASIC1 (acid sensing ion channel subunit 1)
- FBXL4 (F-box and leucine rich repeat protein 4)
- ABHD14A (abhydrolase domain containing 14A)
- ENDOV (endonuclease V)
- KLF2 (KLF transcription factor 2)
- UPF3A (UPF3A regulator of nonsense mediated mRNA decay)
- YRDC (yrdC N6-threonylcarbamoyltransferase domain containing)
- HOXB9 (homeobox B9)
- ZNF777 (zinc finger protein 777)
- MOCS2 (molybdenum cofactor synthesis 2)
- NAP1L1 (nucleosome assembly protein 1 like 1)
- ATXN1L (ataxin 1 like)
- ANKRD10 (ankyrin repeat domain 10)
- SLC25A28 (solute carrier family 25 member 28)
- CCND3 (cyclin D3)
- LSM11 (LSM11, U7 small nuclear RNA associated)
- ZMAT5 (zinc finger matrin-type 5)
- XBP1 (X-box binding protein 1)
- MAP3K9 (mitogen-activated protein kinase kinase kinase 9)
- RPL26 (ribosomal protein L26)
- F3 (coagulation factor III, tissue factor)
- LMO4 (LIM domain only 4)
- ADGRE2 (adhesion G protein-coupled receptor E2)
- ZNF799 (zinc finger protein 799)
- ACE (angiotensin I converting enzyme)
- TFAP4 (transcription factor AP-4)
- QTGAL (queuosine-tRNA galactosyltransferase)
- DAAM1 (dishevelled associated activator of morphogenesis 1)
- PWWP2B (PWWP domain containing 2B)
- ZWINT (ZW10 interacting kinetochore protein)
- CABLES1 (Cdk5 and Abl enzyme substrate 1)
- CELSR1 (cadherin EGF LAG seven-pass G-type receptor 1)
- AADAT (aminoadipate aminotransferase)
- TPST2 (tyrosylprotein sulfotransferase 2)
- DNAAF2 (dynein axonemal assembly factor 2)
- VWA1 (von Willebrand factor A domain containing 1)
- FAM133B (family with sequence similarity 133 member B)
- PALB2 (partner and localizer of BRCA2)
- RNF8 (ring finger protein 8)
- TXNL4B (thioredoxin like 4B)
- LINGO1 (leucine rich repeat and Ig domain containing 1)
- KLF4 (KLF transcription factor 4)
- DEPDC1 (DEP domain containing 1)
- GRK5 (G protein-coupled receptor kinase 5)
- SLC35A3 (solute carrier family 35 member A3)
- ZBTB40 (zinc finger and BTB domain containing 40)
- C6orf62 (chromosome 6 open reading frame 62)
- PNPO (pyridoxamine 5'-phosphate oxidase)
- ZNF587B (zinc finger protein 587B)
- CTNND2 (catenin delta 2)
- TFAP2C (transcription factor AP-2 gamma)
- FBXO9 (F-box protein 9)
- NIN (ninein)
- TIPIN (TIMELESS interacting protein)
- MAPK14 (mitogen-activated protein kinase 14)
- ZNF451 (zinc finger protein 451)
- PPIE (peptidylprolyl isomerase E)
- TSR2 (TSR2 ribosome maturation factor)
- CLNS1A (chloride nucleotide-sensitive channel 1A)
- TICRR (TOPBP1 interacting checkpoint and replication regulator)
- TEAD1 (TEA domain transcription factor 1)
- ANP32A (acidic nuclear phosphoprotein 32 family member A)
- POLE4 (DNA polymerase epsilon 4, accessory subunit)
- CKS2 (CDC28 protein kinase regulatory subunit 2)
- AMPD1 (adenosine monophosphate deaminase 1)
- CCNQ (cyclin Q)
- DCLK2 (doublecortin like kinase 2)
- DTX3L (deltex E3 ubiquitin ligase 3L)
- CC2D2A (coiled-coil and C2 domain containing 2A)
- ETV3 (ETS variant transcription factor 3)
- CDPF1 (cysteine rich DPF motif domain containing 1)
- CDK2AP1 (cyclin dependent kinase 2 associated protein 1)
- LARGE2 (LARGE xylosyl- and glucuronyltransferase 2)
- POM121C (POM121 transmembrane nucleoporin C)
- DUSP6 (dual specificity phosphatase 6)
- G2E3 (G2/M-phase specific E3 ubiquitin protein ligase)
- CEP83 (centrosomal protein 83)
- CEP89 (centrosomal protein 89)
- MSL2 (MSL complex subunit 2)
- PRMT7 (protein arginine methyltransferase 7)
- FOXM1 (forkhead box M1)
- CCDC97 (coiled-coil domain containing 97)
- MTF1 (metal regulatory transcription factor 1)

Low expression (99):
SEMG1, DNAH12, SYN2, FGG, AZGP1, HSP90AB3P, SBSN, CLTB, THSD4, USP48, ZNF532, ADM, B2M, TESK1, C4BPA, FN1, FGFBP1, FAT4, SGSH, CREB3L2, HBA1, TMOD2, ABTB1, WASF3, ZNF440,
HAL, C18orf32, TMEM63A, CLSTN3, GDF15, ALG3, SAT2, TNFSF9, FHIT, FGB, L1CAM, IMMP2L, CYP27B1, PGPEP1, SERPING1, FTH1, CEP152, SSNA1, TNFAIP1, ABCA7, RAB40C, GLRX, ERG28, RFX2, YIPF6,
EVI5L, HS6ST1, POLR2M, HRH1, LIPH, ZNF444, ARAP2, PEMT, MYO3A, MSRB2, NEIL1, TMEM59, MAP2, FTL, MACC1, RAB27B, IGFBP6, PLPP3, SEMA3A, CCDC102A, CBARP, ABAT, SLC39A4, LRP10, AZI2,
YIPF1, LRP5, FCHO1, SLC37A1, TMT1A, CDK10, ATP11A, LIPT1, TRIB3, PTGES, DSTYK, FGFR4, PLCB1, DNAJB2, SMOX, CPEB2, FSTL3, RNF170, PTPRD, PLEKHA3, GALT, GPANK1, LAMA3, CERCAM

Set: Probenecid
Link: https://pubchem.ncbi.nlm.nih.gov/compound/4911
